Gene set: GSE239541_5_v_7_bmal1_mouse
Species: Mus musculus (genes given as human orthologs)
Database: Harmonizome dataset RummaGEO Gene Perturbation Signatures
Description: opcs bmal1 wt zt18 rep forebrain time oligodendrocyte precursor cells ng2 cre bmal1fl/fl devleopmental stage p6 p7 vs opcs bmal1 ko zt18 rep forebrain time oligodendrocyte precursor cells ng2 cre+ bmal1fl/fl devleopmental stage p6 p7 (RummaGEO, )
Study: GSE239541
Link: https://rummageo.com/term-search?q=GSE239541
Set type: gene perturbation
Association: gene-gene perturbation associations by differential expression of genes across RNA-seq samples from NCBI GEO
Measurement: gene expression by RNA-seq

Increased expression (1221):
DLST, C9orf40, NDEL1, BUB3, SRXN1, FADS1, RPL14, HNRNPL, PLAUR, CAMK2N2, BTBD2, NRIP3, THOP1, PTMA, SV2B, WDR46, NAP1L4, SFR1, CBX4, ZMIZ2, PEX19, NT5M, ZBTB2, TMEM256, RALY,
ARMH1, TSFM, RRS1, MRPL16, GTF2F1, TCF3, HMX1, ATP1A3, HNRNPK, EEF1D, ACYP1, FEM1B, DDX23, IRF2BP2, C1QTNF12, NES, TTYH3, SAP30, USP22, KIAA1191, ERGIC3, RAB20, SHMT2, BTBD9, ACBD6,
TMEM258, DDN, COASY, SNX12, SEC14L1, DCPS, LY6G6F, AAMP, SOX3, EFNB1, EIF6, OAZ2, LAMP5, ADD1, NUDT16L1, ATP5F1E, PSMD3, TCEAL5, MAP1LC3B, RPL13A, DDAH2, UBE2K, RTN4, SLC25A39, ARF3,
FKBP2, PRCC, ZNF385A, NFKBIB, FIS1, NPAS4, MPST, RCE1, MRPL41, WBP2, RNF19B, TRMT112, ARRDC3, ATP5PF, YWHAH, GPR101, RASL10B, PPDPF, DYRK2, AP2A1, RCC2, RGMB, MRC2, PEA15, RPS16,
ATP6V0C, MRPL4, STARD4, YWHAQ, SCAND1, SNRPB, SLX9, NFKBID, RNF40, C19orf25, TNFRSF12A, HNRNPUL2, HTR7, COL4A1, PDAP1, PSMD8, MGRN1, SHB, PTGS2, ERF, ADAP1, NDUFA8, APOLD1, LZTS2, ZMAT2,
RGS4, RTL3, SAE1, ATP6V1G1, GNL1, ORAI2, RPS18, SYS1, MGP, EIF3G, HES1, PSMC1, RBM42, PHB1, NHP2, ILRUN, KLHDC3, CCND3, OXCT1, PSMD2, SV2A, SNX33, WWTR1, TRIM10, GRINA,
PEBP1, C1QTNF5, CCDC12, ARL3, NDUFA6, U2AF2, SPINDOC, PSMD13, MARCKSL1, SLC25A4, TICAM1, FGF13, DUSP16, PPP2R5B, KLHL27, ATP6V1F, ACADVL, LYNX1, CTDNEP1, NDUFB8, UBE2J2, PIM1, MAG, MYL12B, ILDR1,
MANBAL, RNASEH2C, PRR5, RPL12, RPS19, ATP5F1D, REL, BASP1, RPS9, POLR1D, NCDN, TBCC, NDUFA13, COQ10B, RTCB, PPP1R14B, MRPL28, NEURL3, MORN2, SAC3D1, MTARC2, RRAD, DDB1, AFAP1, CYB5B,
TIMM17B, PPIA, PIK3R2, ZNF496, ZBTB17, CTNNBL1, RDH11, HAGHL, RABGEF1, NDUFV3, MRPL2, CENPB, EPOP, TSEN34, PEX5, CHCHD2, LSR, RELB, PFKFB3, TNF, PCCB, SRARP, SMOX, CFAP92, AGPAT3,
DDR1, DDIT4, NDUFB11, CAMK2N1, OS9, FAM168B, TNFSF14, C18orf32, CD83, RASGEF1B, RPL7A, CDKN2D, PPIE, UQCRFS1, IFI27L2, MARCKS, PGAM1, NR2F6, CSNK1G2, PPP1R10, CALM3, HDGFL2, SRP14, FZR1, RALA,
SLC40A1, SAMM50, BLOC1S4, ANKRD35, AGPAT1, ORMDL3, KARS1, FRAT2, MEA1, ECE1, C11orf96, TRIM35, MRPL48, OST4, MGAT4B, THRA, DYNLL2, SLC3A2, LYSET, PIP4K2B, CCT7, MAL2, RNF44, SLC25A22, PARVB,
WWP2, STRAP, CYCS, CHLSN, ETFA, FASLG, DHRS1, RETREG2, CLTB, PDGFB, HMGCR, RPL36, THBD, PDE4D, COX6B1, SNF8, PTRHD1, HAX1, SMARCA4, POR, SNN, KDM6B, DXO, HMBS, TM4SF19,
TCEAL9, HK1, NHERF1, AREG, CTNNB1, MXI1, SYNDIG1L, HIGD1A, GPR137, SRSF9, RAMP1, TSSC4, GRB2, UBE2M, INAFM1, BAMBI, FDPS, HSP90AB1, DMRT2, KIF19, FAM131A, EIF3B, PTMS, SYP, CIAO2B,
LONP2, CDCA3, SRC, CALM1, ELP5, PLA2G6, MRPS6, AGAP3, RAP2A, ADRM1, SSRP1, UQCRH, DCTN2, DDRGK1, KHSRP, SAP30L, SART1, RBM8A, COX6A1, ZFAND3, DNTTIP1, NICOL1, LMNA, DNAJC9, CLDN11,
PEX14, GCC1, ACLY, FAM117B, R3HCC1, MCRIP1, SIL1, CFAP298, FTO, LRFN1, ATP5MC3, KCTD13, GOT1, BHLHE41, DCAKD, TMEM250, DNAL4, IRF2BP1, LYPLA2, PHYHIP, SAP30BP, NDUFS2, SYNPO, CDC34, CKB,
GSK3A, GGA1, CSRP1, MRPL34, ETF1, CCT6A, KLHDC8B, EVL, FABP3, NUDT3, RANGAP1, MSL1, ATP5PB, DUSP3, SMPD1, PPP2R1A, NDUFB6, CD2BP2, MGST3, TSPEAR, NCBP2AS2, TOB1, RHEB, TLE5, ACOT7,
DDT, PCBP1, TAF15, MARK4, NARS1, SPOP, GNAS, VWDE, CMIP, TMEM65, ACTR1A, LRRC47, POFUT2, PDCD1LG2, TALDO1, AKR1A1, PSMB7, SGK1, ZSWIM4, GADD45G, CFL1, PRKACA, ABHD17A, RTN4RL2, SNRPF,
AURKAIP1, PIP5K1C, B4GALT5, ARHGAP40, ABHD11, UBL5, SVBP, RPL8, GJC2, PHB2, RAB5C, EIF3A, HES6, ABLIM2, SNRPD2, EGR2, MAPK6, CFDP1, MIDEAS, SIN3B, ZNF428, COX5B, HSPA1A, HRAS, H2AZ1,
IER5L, COX8A, SERTAD1, AK1, PLEKHO2, FBXW8, RPL13, PTPN11, BCL3, NR4A2, RAB35, CBR1, RPL31, NAA38, PHF23, NDUFA2, PRR7, ATP5F1A, HNRNPH2, MRPS7, CHMP5, PDRG1, IL1A, ALDOA, ACD,
MYDGF, MYO18A, MAP2K2, C12orf57, GIT1, HNRNPAB, SGTA, UACA, SDC4, SSBP3, APP, MEX3D, ATP6V1A, SPAG7, KCNE4, EIF4H, DUSP2, UBE2Z, PFDN2, CEBPB, AGGF1, PADI6, TBC1D10B, TXNRD1, BHLHE40,
NOL7, YWHAG, KLC4, IRF2BPL, ATXN10, CSRNP1, RPLP2, C6orf132, FLOT1, COL26A1, FBXW11, JUND, PRKCSH, TMED9, CLIP2, RGS3, TMEM259, NAXE, NDUFAF3, CKAP4, SIK1, NR4A3, TADA3, MAPKAPK2, DROSHA,
AKT2, COL4A2, SRSF4, AARS1, PHGDH, MBP, PCP4L1, COL6A2, NDUFC2, MORF4L2, VGF, AP2S1, ST6GALNAC6, UBALD1, ZNHIT1, CSF1, JDP2, CXCL16, PPM1G, HSPD1, HSD17B7, RFNG, CXCL17, DHCR7, GIPC1,
BCKDHA, VPS4A, NEDD8, RPS23, CORO2A, PIGT, THBS1, RELA, TCEAL8, USP5, CS, TGIF2, RPL24, HIRIP3, TFPT, CD6, RPL41, ITPKC, TBC1D9, THAP11, HSPBP1, RANBP1, CYB5R3, EIF3F, HCFC1R1,
CHP1, NUDCD3, GUCY2C, MRPL12, GLYR1, SLC18A3, PCBP2, FOXF2, EEF1G, SELENOH, MICU1, UQCR10, GPC1, APBA3, SCAF1, CCT5, FKBP1A, PPP2R2C, SOD1, AKT1, UBQLN4, GTPBP1, NT5C, CCDC33, SKIL,
EGR3, LSM4, PSME3IP1, MOBP, FBXL17, MRTO4, GLRX5, NOP53, ARF6, CHRNA10, DAZAP1, DUSP5, CDV3, TNPO2, CLDN2, MCL1, H2AX, PLP1, RAB43, ITPA, FUS, VEGFB, NDUFB10, CYP26B1, CENPM,
RAD23A, SWI5, QDPR, PTGES3, SSBP4, CASS4, NDUFV1, ATP6V0D1, GABARAPL1, GATAD2A, IFT22, CACTIN, SH3BP5L, OSM, NFKBIL1, SF3B2, EHMT2, DRAP1, MAP1LC3A, FXR2, BCL2L1, FHL2, C6orf62, ARL6IP4, IMP3,
INTS15, GPR132, PSMD4, DBNL, SLC2A1, DNLZ, MPRIP, USE1, CYB561, NACC1, COX6B2, SRGN, ERGIC1, SEM1, WRNIP1, ANAPC11, C5AR1, ARF5, CTBP1, YIPF3, SHF, POLR2E, NCAPH2, MBD3, MRPS12,
NCKAP1, WFDC1, CYC1, PTPA, NOP2, CCT8, C9orf78, IGSF8, SLC61A1, PFDN5, COX4I2, CNKSR3, MIEN1, EDF1, RRP7A, PPP3CA, ZNF574, VPS37B, RAB1B, HNRNPM, PAK4, ATP5IF1, MPDU1, RALGDS, USF1,
MRPS26, APH1A, CDK2AP1, OGFR, DHX38, AJAP1, GALK1, C1orf122, RASD1, DIRAS1, BLOC1S1, TLR2, DOHH, CTXN1, DNAJB1, DNAJC30, LASP1, PGLS, PQBP1, GPS1, BEX2, MLLT1, MNT, TP53INP2, EID2,
TAF10, UBL3, PPP1R9B, ITPRIP, SERPINH1, SPRYD3, SCN1B, UBALD2, VPS9D1, RBCK1, BRK1, EDN1, B3GALT6, TRIM8, ENHO, HNRNPA0, SQSTM1, FAM220A, STARD10, SPSB3, CUEDC2, ELAVL1, JPT1, ATP5PD, MYL6,
CCNDBP1, CCN3, UBE2R2, ADO, TRAPPC9, PCIF1, GCH1, TIMM13, PDCD6, KCNK5, SRF, DNAJA2, NDUFA10, FANCE, TM4SF1, DOC2B, RPP25L, VDAC1, TP73, PAFAH1B3, SNRPD3, VASP, CCK, SCYL1, COL18A1,
GAPDH, MDH2, RBM15B, UBE2G2, HSPA9, TOMM6, COPS6, TLE3, SDE2, ATP5F1B, FBXO31, MRPL17, AARSD1, PGM1, ABRACL, H2AJ, EPN1, TPRG1L, SOCS3, RHOC, PGK1, EEF1A2, YWHAZ, CIRBP, HMGCS1,
MAP7D1, RPS26, STT3B, GABARAPL2, ATP5ME, VAPA, VPS37C, SAMD4B, CSNK1E, RUVBL2, PFDN1, TMEM160, AVP, UQCR11, CCRL2, MRPL52, HDGF, RAB33B, TXNDC17, FBL, ATP5MC1, WSB2, UBE2S, TUBG1, STK40,
TOMM40, STK11, CREM, TNFSF18, RAB4B, PA2G4, HSBP1, DEXI, ARC, VPS26B, BCL6, NDUFA9, COX5A, RBM17, LDLR, ACTG1, CHMP1A, HINT1, PPP1R16A, PSMC4, FKBP8, RAB13, ARID1B, CCDC85B, BRD2,
RAB11B, C1QBP, ZNF628, ADPRH, SCAP, CORO1C, STIP1, RPS15, DUSP8, ABHD8, TUBB, TESK2, MLF2, CCDC107, CEND1, G3BP1, NEUROD4, RPL11, NAB2, TCF7L1, IFT43, BEX3, SMDT1, TBL3, UBA1,
RNF5, HNRNPA1, GPBAR1, TNIP1, LYPD2, H1-10, GNB1, MYL9, UQCRQ, EIF4A1, PELI1, MGLL, PRICKLE1, NFE2L1, SREBF2, PHC2, GMNN, SYNGR1, AKT1S1, PTP4A1, DDX54, SPNS1, EMD, STUB1, HARS1,
FSCN1, UQCC2, TSPYL1, DNAJB6, ARF1, KCNAB2, PPP2R2D, AHSA1, USF2, ODC1, DLK1, TPGS1, ZMAT4, TMEM134, NF2, TOMM7, SDHA, POLR2M, RPS3, RRP1, RPS17, MVD, ITGA5, FAM181B, ATXN7L3,
NR4A1, ACP5, FOSL2, TMEM240, PSMD11, MAF1, RLIM, HTRA3, CHGB, PARK7, PSMB3, CCDC184, COX14, CIART, TENT5C, MRPL20, MKNK2, ATP5PO, SF3B5, TMEM164, UBL7, SUMO2, PMVK, IL1B, NECTIN2,
PUF60, BOP1, FDX2, BAG6, MTCH1, COX6C, AK2, TMEM200B, PJA1, RPL23, MAZ, ADSS2, ICAM5, BANF1, TOLLIP, SMIM36, DPYSL2, PRKAR1A, TAGLN3, LDHB, PAQR4, GNB2, C12orf43, H3-3A, MIF,
TMEM147, BOD1, CDK4, FOXK2, EGR4, SPRYD4, DBX2, IFRD1, ACTR1B, DYRK1A, POLR2D, OAZ1, RPL28, NKX3-1, GATD3, PNOC, SUCLG1, CNN2, MARK2, SELENOW, MCRS1, SLC25A25, TSC22D2, CAPN10, GCNT2,
GTF3A, SLC25A1, APRT, TBC1D10A, WBP1, KCNE5, YIF1B, MAP4, GSN, CSRP2, BOK, PER1, RCAN1, NDUFA11, ARL5C, BBC3, GADD45GIP1, GLRX3, EMC10, CASTOR1, CCDC124, MAFF, SRM, COX4I1, TMSB10,
CADM3, VPS18, AP2M1, UFC1, RPS27A, BRI3, DDX42, OPA3, CDC42EP4, BHLHE22, PGF, UBTF, PRDX5, TADA1, HMGN1, PSMA7, EHD1, CBX8, SCARB1, COPE, LY6H, RNF126, SLC24A2, PLEK, PIM3,
EIF5A, UBXN1, TSPAN9, MAP2K3, PATZ1, NDRG4, RILPL2, PAF1, SLC17A7, PENK, ARF4, RNF187, VSTM2L, GATAD1, NSFL1C, CHCHD10, MRPL40, RPL23A, TRAK1, R3HDM4, RXRA, POLDIP2, CXCR4, CDC42SE1, PITPNA,
ATP5MK, CDK5R2, CD248, ECEL1, LLPH, SUMO3, RASGEF1A, HNRNPD, PACSIN1, UBQLN1, MACROH2A1, WBP11, BAG1, SLC4A1, ENPP6, PKM, UBE2H, PINK1, NDUFB3, NIBAN2, CCDC97, MICOS13, PPP1CA, VARS1, NFIL3,
PFDN6, CRABP2, MYLK, MRPS21, ELOB, TRIR, PSMC3, CHCHD3, ITPK1, C19orf53, KLF11, MPC2, CNP, KIFBP, PSD, NUDC, MED28, CDC37, OGA, BECN2, SET, CCSAP, TRIM28, KLF13, JOSD1,
FJX1, EPS8L2, CIMIP2B, C8orf82, MPND, FKBP4, ARL8A, CLIC4, TXN2, INSIG1, NUP62, SNCB, TOB2, DHPS, ALKBH5, FBXW4, RRN3, UBE2V1, PSMB6, AP1S1, SACK1G, SF3A2, COL8A2, MEX3C, TESK1,
F12, RPL35, DCTN1, EEF2, SNRPC, TCEAL3, GADD45B, ASS1, DLGAP3, GDF15, YBX1, PRDM1, POLR2L, MARCHF9, COPS9, NDUFA1, EEFSEC, RPS2, KLF16, RPL27, RNF220, SERF2, CCDC9, SLC18A1, LEMD2,
UPF3A, SLC35A4, ADAMTS4, TPI1, RGS5, CCDC85C, RARRES2, DACT1, YDJC, SPRING1, ICAM1, EPCAM, BSG, ARHGAP1, ZBTB22, TAGLN2, HSPB1, SP7, RUVBL1, CCDC102A, PIN1, GABPB1, HSDL1, PCSK1N, RNASET2,
HMGA1, MRPL38, OTUB1, TSNAX, KHDRBS1, ACTB, ILF3, RNASEH2A, RNF10, SLC25A5, WBP1L, PARM1, NELFCD, NOL6, MRPS34, GTF2H5, C11orf68, NR2C2AP, CHMP4B, EGLN2, NDUFS6

Decreased expression (352):
ABCA12, ABCC5, ABHD18, ADAMTS6, ADGRV1, AGO3, AGO4, ALG6, AMN1, ANAPC4, ANKRD12, ANKRD28, AP1S3, AP4E1, AP5M1, ARGLU1, ARID2, ASH1L, ASXL2, ATE1, ATF7, ATP10B, ATP11A, ATP11B, ATRX,
BANP, BAZ2B, BBS12, BCLAF1, BCLAF3, BIRC6, BLTP1, BNIP5, BPTF, BRWD1, BTBD7, C18orf54, C5orf22, CACNA1D, CACNA1E, CACNB4, CAPRIN2, CARF, CC2D2A, CCAR1, CCDC30, CCDC66, CCDC82, CCDC88A, CCNT2,
CCP110, CDADC1, CDC37L1, CDC7, CDK7, CEP295, CERCAM, CHD6, CHD7, CHD8, CHMP4C, CHORDC1, CIITA, CLASP2, CNEP1R1, CNOT7, CNTLN, CPA6, CPLANE1, CPSF6, CSMD1, CSMD3, CXCR6, DDI2, DGKI,
DICER1, DIDO1, DKK4, DMD, DMTF1, DMXL1, DNM1L, DOP1A, DST, DUSP11, DYNC2H1, DZIP3, EDRF1, ELF5, ERCC6L2, ERGIC2, ETNK1, F8, FABP4, FAM135A, FAM13B, FAM184A, FAM228B, FAR1, FAT3,
FBN2, FNDC3A, G2E3, GAB3, GHRL, GLS, GNRH1, GOLGA1, GPCPD1, GPR171, GPR45, GRIA2, GRIK2, HACE1, HERC1, HIF1AN, HINFP, HOOK3, HYCC2, ICE1, ICE2, IKZF2, IL18BP, IMPG1, INTS2,
KANSL1L, KHDC4, KMT2A, KMT2C, KMT2E, KMT5B, KRIT1, KTN1, LAMA1, LARS2, LOC124904660, LPAR4, LRCH3, LRRC7, LRRCC1, MAMDC4, MAP3K7, MAP4K5, MAPDA, MBD4, MDN1, MED12L, MFSD6L, MIER3, MINAR2,
MKLN1, MRS2, MSANTD7, MTCP1, MTERF3, MTFMT, MTHFD2L, MTOR, MTX3, MUC6, MYB, MYBL1, MYCBP2, MYO19, MYSM1, NBEAL1, NCOR1, NFAT5, NIPAL2, NKTR, NOC3L, NOPCHAP1, NPAT, NPHP3, NR1D2,
NR1I3, NSMAF, NVL, OGT, OR4P4, ORC3, P2RY4, PAPOLG, PARD3, PARP11, PARP8, PCDH15, PCDHB14, PCMTD2, PER3, PHF20L1, PIBF1, PIK3C2A, PIK3CA, PIKFYVE, PKD1, PKD2, PKMYT1, PLEKHH1, PLEKHN1,
PNPT1, PREX1, PROSER3, PRP4K, PRPF39, PRUNE2, PTPN4, PTPRD, R3HDM1, RANBP17, RAPH1, RB1CC1, RBM26, RBM39, RBM41, RBM5, REV3L, RIC3, RICTOR, RIF1, RIOK3, RMC1, RNF170, RNF214, RNF24,
RNPC3, RPGR, RTTN, RYR2, RYR3, SBNO1, SCAI, SCLT1, SCN1A, SDHAF2, SEL1L, SENP7, SERAC1, SGCD, SHPRH, SLAMF7, SLC25A40, SLC35E2B, SLC6A4, SLITRK4, SMARCAD1, SMC5, SMG1, SNAPC3, SNED1,
SNRNP48, SON, SPAG9, SPRY4, SRRM2, SRSF10, SRSF6, STARD9, SUCO, SUPT20H, SYCP2, SYN3, SYNE1, SYNE2, TAPT1, TARBP1, TASOR, TASOR2, TBC1D19, TBC1D23, TBP, TBX5, TET1, TEX12, THAP2,
THOC1, THOC2, THUMPD2, TIA1, TIAL1, TMEM245, TMEM67, TMEM69, TNRC6A, TNRC6B, TP53BP1, TRA2A, TRIO, TRMT1L, TRPM7, TSEN15, TTBK2, TTC14, TTC21B, TUT4, TXLNG, U2SURP, UBN2, UBR2, UBR4,
UBTFL1, UGGT2, UNC80, USP13, USP24, USP28, USP33, USP34, USP53, VCAN, VENTX, VEZT, WDR75, XCR1, XRN1, YEATS2, YOD1, YTHDC1, ZBTB20, ZBTB37, ZBTB41, ZC3H7A, ZCRB1, ZDHHC17, ZDHHC21,
ZFC3H1, ZFYVE16, ZFYVE26, ZHX1, ZKSCAN8, ZMYM2, ZMYM6, ZMYND11, ZNF142, ZNF182, ZNF207, ZNF235, ZNF236, ZNF260, ZNF280D, ZNF292, ZNF3, ZNF322, ZNF397, ZNF451, ZNF483, ZNF638, ZNF639, ZNF644, ZNF672,
ZSCAN26, ZUP1
